Organism: Homo sapiens
Source: Enrichr library LINCS L1000 Chem Pert
Set type: genes differentially expressed after treatment with a drug or compound
Resource: https://clue.io/

Up-regulated or higher (8):
- CAPG (capping actin protein, gelsolin like)
- CAPRIN2 (caprin family member 2)
- CHD3 (chromodomain helicase DNA binding protein 3)
- DPF2 (double PHD fingers 2)
- HNRNPH2 (heterogeneous nuclear ribonucleoprotein H2)
- ITCH (itchy E3 ubiquitin protein ligase)
- KIR3DL1 (killer cell immunoglobulin like receptor, three Ig domains and long cytoplasmic tail 1)
- PAXBP1 (PAX3 and PAX7 binding protein 1)

Down-regulated or lower (10):
- PIN1P1 (peptidylprolyl cis/trans isomerase, NIMA-interacting 1 pseudogene 1)
- HNF4A (hepatocyte nuclear factor 4 alpha)
- EPB41L1 (erythrocyte membrane protein band 4.1 like 1)
- NUDT7 (nudix hydrolase 7)
- KCTD14 (potassium channel tetramerization domain containing 14)
- SRCAP (Snf2 related CREBBP activator protein)
- G6PC2 (glucose-6-phosphatase catalytic subunit 2)
- CUL4B (cullin 4B)
- ADSL (adenylosuccinate lyase)
- SLC1A4 (solute carrier family 1 member 4)

Gene list: CPC005 MCF7 6H-ib-meca-10.0
